CRYZ
Homo sapiens, CM4AI KOLF21J CRISPRi Gene Perturbation Atlas, Harmonizome

Up-regulated genes (302):
S100A14, PROKR2, ULK2, C5orf58, SOX15, SLC32A1, RAD51, PDCD1LG2, PRR18, ARSF, STK31, ANO6, DOK7, ECM1, CHCHD6, HGD, RBPJL, PARN, CXCL13, GOLGA6B, ESPNL, RC3H1, MAEL, GRM1, SLC17A6,
RNF112, WDR81, EXOC8, IL1A, COL11A2, TUBA3E, FCER1G, UBR7, AMDHD1, BORCS6, LRIT3, ACRBP, ODAD1, DNAJB13, CFAP206, MCCD1, SERPINB4, FRMPD1, ABCC12, PATE1, ROBO4, FAM209B, SLC12A6, ESYT1, EPHA4,
ACVR2A, HELZ, DCBLD1, RBM15, FYB2, TSKS, PSG8, APOBEC3H, TBC1D28, ZNF641, SAYSD1, PRR15L, LMX1B, POU2F3, MOB3C, GUCY2F, MED21, TTYH3, HRCT1, KCND1, WFDC6, GDA, PDZRN4, ATOH8, TMEM63C,
DUSP15, USH1G, NHLRC3, STAC2, OR14A2, CATSPERH, CDC20B, TRIM50, ZC2HC1B, NHLRC4, PHOSPHO1, HTR4, NLRC3, APOC2, COL20A1, NT5C1B, ACADL, ALKBH6, IL15RA, ENPP3, PTGDR, BEST3, MINAR2, TKTL1, PRPH2,
MYRIP, SERPINB3, GJB3, LIAT1, ZPLD1, CASS4, ENTPD2, SNTN, ITGB1BP2, EPHX4, LGALS9, UTS2R, MLN, GANC, TSPAN1, AHNAK, LPA, CAGE1, PAX5, DCXR, LY6H, H4C1, BRWD3, CLEC20A, PLAC1,
CYS1, CHTF8, L3MBTL2, DEGS1, MSANTD1, ASB16, NPIPB15, TTC24, CFAP65, ACAP1, DRD3, CAPNS2, ZNF433, FCN3, APOBEC4, SOWAHD, MST1, GMPS, PRH1-TAS2R14, HOXA7, ARHGAP9, METTL18, PRAM1, CFAP299, LINS1,
TMEM63A, POTEI, GAGE10, FAM228A, APOBEC1, SPON2, ATXN7L2, ARHGAP30, CFAP99, PRDM6, OAF, KDM4B, POTEF, CCDC121, ABAT, INHBC, ATP10B, DPRX, DNAI7, VEGFD, TTLL2, SEMA4G, SEPTIN14, VWA5B2, AGR2,
DCHS1, DPYSL4, SLC51B, AURKC, ADGRE3, UBE2V2, EYA4, NPR3, GDNF, CCDC85A, SYCP1, CD1D, ADCY9, SAXO5, PCDHB4, PLA2G4A, GPR180, SLC9C2, CDSN, C1orf105, RFX1, ABHD17C, AQP4, NWD2, HORMAD1,
FBXL22, CCN3, ORMDL1, LOC124902436, COXFA4L2, ROBO3, WNK4, HAPSTR2, TTC36, FBXO15, PCDHB6, MIX23, TXLNB, EIF2D, EDAR, RGL4, LRRC66, IRAG2, CDCA7L, FAM178B, TP53INP2, ZDHHC11B, IRF4, CARD9, SHD,
CSNK1G3, ARMC5, CASK, AGXT2, METTL21C, CDK15, POU3F2, PAGE4, PTGS1, MGAT5B, TAS1R1, FBLN7, DAW1, TMEM52B, KLHL6, MMP28, TSPAN7, TLR2, LCP2, UFL1, CFAP74, HUNK, SIRT6, SPRY3, GDPD3,
CORT, UBE2L5, P2RX1, IL3RA, DPF3, KASH5, CCNP, ICAM5, TMEM201, PLCZ1, SF3B1, LOC107986837, BTLA, LEO1, CYB561D1, GNRH1, MROH6, ZNF367, GRAPL, AVP, EPOP, ARHGEF33, PTPN22, FGF7, DLK1,
TBXA2R, PVALEF, BHLHA9, H3-7, DUSP14, MYCL, SFXN3, MYO1D, OR10AG1, TDG, ALG6, FBP1, KCNE1, GALNTL5, DLX3, MED10, YIPF6, SMIM41, HCRTR2, ACAD9, HLA-DPA1, SPHK1, CDK20, SIAH3, SMIM13,
ROPN1L, ZCCHC12
